# BRD-K95655893_VEGF Receptor 3 Kinase Inhibitor, MAZ51_HT29_24.0_h_10.0_um

Organism: Homo sapiens
Source: Harmonizome dataset LINCS L1000 CMAP Signatures of Differentially Expressed Genes for Small Molecules
Set type: small molecule perturbation
Association: gene-small molecule associations by differential expression of gene following small molecule perturbation
Measurement: gene expression by L1000 assay

Increased expression (58):
MAGEA12, RGS1, JADE2, HLA-DQA1, SLC39A8, SERINC5, IGL, KIF20A, ITPR3, KRT18, CAV1, SLC7A11, ZBTB18, CHMP6, SELL, MAF, PDLIM4, XPO7, HSPB8, CSGALNACT1, IFI27, PLAC8, ZDHHC11, JCHAIN, SERPINB1,
CCL18, EPB41L3, PXDN, TPM1, NMU, CDA, TRIM14, IL6ST, CLTB, DUSP22, SOX9, CHST11, TIPARP, MPP1, 1060P11.3, GPX3, ME1, DKK1, ITM2A, PITX1, GAL, IGFBP6, COL4A2, NELL2, KRT14,
IGHMBP2, MIR22HG, KIF14, NPY1R, MSN, ISCU, PDE4B, REEP5

Decreased expression (35):
ADGRL2 ADM ANXA4 ARMCX2 CCNF CDC42EP3 CDK1 CRIP1 CTBP2 DEPP1 DUSP6 EMX2 GINS2 H4C3 HILPDA HOXA5 KCTD12 LRRC41 MME NOTCH3 NREP NUSAP1 PPBP SCGB1A1 SERPINF1
SINHCAF SULF1 TCF4 TKTL1 TLE1 TNFSF10 TOP2A TOPBP1 UBE2A UBE2C
